CPC019 HT29 6H-BRD-K62019540-10.0
Homo sapiens, Enrichr library LINCS L1000 Chem Pert

Set type: genes differentially expressed after treatment with a drug or compound
Resource: https://clue.io/

Up-regulated or higher (18):
DECR1 C2orf72 MELK AP3S2 DNAH3 CTBP2 DHRS2 DDB2 HCG4B DNAJC4 CASP10 FRS2 DKK3 ATXN7L1 ELP4 APOC4 AURKA DNAJC22

Down-regulated or lower (37):
ACAA2, ADARB1, APMAP, ASAP2, ATP2B1, BAHCC1, BTD, CHML, COPS8, COPZ1, DTNA, GSAP, HLA-DRA, HSPG2, IDUA, ITCH, JPT2, KCND3, KLHL20, LAMC3, LRRC14, NOX1, NPAS2, NTRK2, OCEL1,
PHKA1, PIP4K2A, PNMA2, PRPF4, RPAP1, SYNRG, TADA3, TAF6, TMEM106C, TSKU, UCP3, USP15
